Gene set: CPC008 HEPG2 6H-BRD-K91449330-10.0
Species: Homo sapiens
Database: Enrichr library LINCS L1000 Chem Pert
Set type: genes differentially expressed after treatment with a drug or compound
Resource: https://clue.io/

Up-regulated or higher (36):
ADK, AFF1, AKAP9, ALDOB, ATP6V1D, CASKIN2, CDC14B, CDHR1, CEP57, CEP97, CLCN7, CLIP1, CLN3, CTTN, ENPP1, EP300, ERLIN1, FLNA, FN1, FXYD5, G6PC2, HEBP1, HNF4A, IFT122, IL6ST,
KBTBD11, KIAA0753, LDOC1, LOXL1, NPDC1, NUDT7, PLSCR4, PTK2B, SMC1A, SYNGR3, WASHC3

Down-regulated or lower (17):
ADRB3, ANGPT2, AP3S2, APBB2, BCL7A, BIRC3, BLMH, COL4A3, DPF2, DUSP4, FBXO21, GID8, HEMK1, NRG1, PTPN12, RELB, RRN3
